# Using Huntington Disease Culture GSE84055 1

Organism: Mus musculus
Source: Enrichr library RNAseq Automatic GEO Signatures Mouse
Set type: genes differentially expressed between conditions of a GEO RNA-seq study

Up-regulated or higher (250):
2410004B18Rik, Gm26558, Slc17a6, Gm5581, Nol11, Fhad1, Dlk2, Snai1, Impa2, Oprd1, RP23-179K7.3, Gpx1, B4galnt3, Gm2710, Acan, Naa38, H2bc15, Spry2, Ndufa7, 4930524J08Rik, Gm43110, Ak2, Rnf19b, Unc119b, Eif2b3,
Nr1h5, Mrc1, Smyd5, Dusp9, Ngdn, Gm12168, Rbm14, Ccdc7b, H4c4, Fut2b, Spink2, Gm5388, Psmb5, Bmp7, Spo11, Adrm1, Smim12, Sbsn, Nop9, Galnt9, Gm4963, Tmem125, Terb1, Cd72, Six2,
Psmd6, Sf3a3, Gm9795, Hoxc11, Gm4742, Hs3st1, Dtymk, Gm44790, Gm21033, Cox11, Stk24, Cdca8, H2bc8, Ddx47, Gm15770, Gm12091, Gm10123, Rpp40, Tcfl5, Coil, Gm15725, Amd-ps3, Ndufaf6, Mrps15, Angptl4,
Rpl9-ps6, Gm10269, Tmem39b, Pbld2, Uchl3, Dnajc19, Gm28374, Adi1, Med9, Top1mt, Gm37009, Cfap298, Gins2, Rpl15, Gm13230, Tafa5, Gm7781, Heatr3, Trappc2l, Nploc4, Rad51ap1, Spaar, Rgs19, Sh2d1b1, Snip1,
Nkx2-3, Orc6, Dnmt3b, Ydjc, Syt7, Fubp1, Arf1, Kti12, Glo1-ps, Id2, Pibf1, Cdc6, Eif4a3, Prl2c5, Ppbp, Dtnb, Snrnp40, Ddx19a, Vmn1r43, Rspo1, Ppcs, Egln3, Gm15452, Cox7c, Klk10,
Lgr6, Tesk1, Rpl22-ps1, Npnt, Tmem234, Anapc10, Slc16a6, Alg13, Ssbp1, Dock2, Mdfi, Anxa8, Ccr1, Gm8399, Mrpl52, Fbxo17, Gm20900, Drc4, Gtf3a, Twist2, Dynlt1-ps1, Nfyc, Gm42522, Gtf2b, Tdrd12,
BB287469, Tprkb, Gm14419, Asf1b, Arid3a, Gadd45gip1, Rbm19, Urb1, Glis1, Gpatch3, Pparg, Cbr3, Ddx52, Nme1, Rpl7a-ps3, Stab1, Prl2c2, Hoxc9, Gm10557, Sumf2, St3gal6, Gm10241, Rpl23a-ps5, Serpinb5, Rexo4,
Phlda2, Prl2c3, Aunip, Gpn3, Ccnd3-ps, Cks2, Bap1, Cdh6, Ranbp3l, Ninj1, Gm16042, Sh2d1b2, Chchd1, Klk6, Ppif, Trir, Adarb2, Rpl29, Gm6457, Bud31, H3c6, Ccdc116, Cdh15, Gm6644, Arg1,
Fam169a, Slc45a3, Crip1, Cox5b, Gtf2f2, Rpp25l, Suox, Isy1, U90926, H2ac10, Mctp2, Ppihl, Snx5, Cd59b, Inpp4b, Dnajc12, Rapgef4, Taf1a, 9430038I01Rik, Cox18, Zfp593, Med10, Mrpl51, Cstf2, Aim2,
Glul, Rpl11, Hoxc13, Depdc7, Gm5619, Exosc3, Foxc2, Gm9013, Gm21811, Trip13, Ung, Cgref1, Sack1g, Gm5270, Tnxb, Dynlt2a2, Psmg4, Pop4, Heyl, Gm10221, Gm6808, Pop5, Sh2d5, Itgb7, Psmb2

Down-regulated or lower (250):
Abca3, Acaa1a, Adprh, Ahnak2, AI593442, Akap12, Akap6, Akr1c14, Ank3, Ankrd12, Ap2m1-ps, Apcdd1, Aph1b, Arap1, Arel1, Arhgap6, Arhgef10l, Arid4a, Arl4c, Arl6ip1, Arnt2, Asb7, Atf5, Atl1, Atp2b4,
Atp8a1, Atrnl1, Bace1, Bbs4, Bnc2, Btg2, Cacng7, Cdk14, Cdkn1a, Cep112, Cercam, Chac1, Chrd, Cnppd1, Cpeb4, Cplx2, Creb3l1, Csnk1g1, Ctxn1, Ctxnd1, Cyp26b1, Cyp2j6, Cyp2s1, Cyria, Dapk3,
Dbp, Dcaf5, Dcaf6, Dcp1b, Ddah2, Ddit3, Dennd2a, Dglucy, Dhcr7, Dis3l2, Dnajb2, Dnajb5, Dnal1, Dnase1l1, Dock4, Eda2r, Egfr, Ephb3, Ephx1, Esyt1, Etl4, Exd2, Fads2, Fam117b, Fam120c,
Fblim1, Fchsd2, Fgd6, Fhod3, Flot1, Flt3l, Fyco1, Galnt15, Gdpd5, Gfra1, Glipr2, Glrb, Gm10297, Gm13597, Gm14388, GM28048, Gm3555, Gm3604, Gm3650, Gm7367, Gm9246, Gns, Golga4, Gpr146, Grip2,
Gsk3b, H2-T23, Has2, Hdac11, Hdac5, Herpud1, Hexa, Hivep1, Hsd17b7, Htt, Hyal1, Ikbip, Ikzf4, Il17rc, Il17rd, Il33, Inka2, Insr, Irgq, Itgb8, Jag1, Jcad, Kat2b, Ksr1, L3mbtl3,
Lama2, Lipg, Lmcd1, Lsp1, Maml3, Man1c1, Mef2a, Megf9, Mical1, Mllt3, Mn1, Mrgpre, Mtss2, Mxra8, Myh14, NAT6, Nedd9, Nhsl1, Notch1, Nr2c1, Tec, Nradd, Ophn1, Oxct1, P2rx5,
Pak3, Pakap, Pam, Pcdh7, Pcdhb5, Pcmtd1, Pcsk9, Pde4b, Peg10, Pik3ip1, Plag1, Plekho1, Plppr2, Pml, Podxl2, Ppp2r5b, Ppp4r4, Prkce, Prkd1, Psrc1, Ptchd1, Pgf, Ptms, Rb1, Rb1cc1,
Rbms3, Rcan2, Rdh11, Rell1, Rerg, Rgma, Rhobtb1, Rims2, Rnf157, Rnf169, Rnf214, Ror1, Rpl14-ps1, Rras, Rufy2, Sc5d, Serinc3, Serpina3i, Serpinb8, Shisa4, Slc12a2, Slc26a2, Slc38a7, Slc60a2b, Slc6a9,
Slc7a3, Smad3, Snn, Snx32, Snx33, Sord, Spock2, Spry1, Srgap2, Sspn, St8sia2, Stk25, Stoml1, Stxbp6, Susd6, Svil, Synm, Tagln3, Tasl2, Tbc1d17, Tcf4, Tcim, Tgfb2, Tlr1, Tmc3,
Tmem198b, Tmem38a, Tmem44, Tmx2, Trib3, Trim2, Trim7, Tsc22d3, Tshz1, Ttc28, Tuba1a, Usp13, Usp35, Utrn, Vangl2, Vcam1, Vldlr, Wdpcp, Zdhhc15, Zfp287, Zfp62, Zfp945, Zfp949, Zkscan1, Zmat3

Study: GSE84055
